Organism: Homo sapiens
Source: Harmonizome dataset Carcinogenome Chemical Perturbation Carcinogenicity Signatures
Set type: small molecule perturbation
Association: gene-small molecule perturbation associations by differential expression of gene following small molecule perturbation
Measurement: gene expression by L1000 assay

Increased expression (17):
GSTZ1, SSBP2, UBQLN2, ZNF589, PPARG, SQOR, KCNK1, GPATCH8, C2CD2, CEP57, CIAO3, DYNLT3, NSDHL, LOC122526780, NOTCH1, SCRN1, CCL2

Decreased expression (19):
- CCNB2 (cyclin B2)
- ST6GALNAC2 (ST6 N-acetylgalactosaminide alpha-2,6-sialyltransferase 2)
- CCDC86 (coiled-coil domain containing 86)
- LDHD (lactate dehydrogenase D)
- MAP7 (microtubule associated protein 7)
- IARS2 (isoleucyl-tRNA synthetase 2, mitochondrial)
- EGF (epidermal growth factor)
- DNAJA3 (DnaJ heat shock protein family (Hsp40) member A3)
- ZNF586 (zinc finger protein 586)
- FASTKD5 (FASTK mitochondrial RNA regulator 5)
- GNAS (GNAS complex locus)
- RPS5 (ribosomal protein S5)
- PCNA (proliferating cell nuclear antigen)
- UBE3C (ubiquitin protein ligase E3C)
- PPP2R5E (protein phosphatase 2 regulatory subunit B'epsilon)
- EIF5 (eukaryotic translation initiation factor 5)
- WASHC4 (WASH complex subunit 4)
- DUSP13A (dual specificity phosphatase 13A)
- OAT (ornithine aminotransferase)

Set: CRCGN013_HEPG2_24H:N19
acetonitrile 40.4 um perturbation at 24 h in HEPG2 (Carcinogenome)
